# cefapirin-2730

Organism: Homo sapiens
Source: Harmonizome dataset CMAP Signatures of Differentially Expressed Genes for Small Molecules
Set type: small molecule perturbation
Association: gene-small molecule associations by differential expression of gene following small molecule perturbation
Measurement: gene expression by microarray

Increased expression (100):
RAB40AL, TAPT1, FAM110B, ZNF552, RGSL1, AURKA, KIF3A, EDNRA, VPS13B, FGFBP1, C3orf36, CDO1, LSM14B, KCND3, TNFRSF10D, RGS4, EXTL3, DNAJA4, SLC9A5, SYNPO, RARG, BET1L, CDKL1, MUC1, FZD10,
JAM2, HOXB5, SCUBE2, LHX6, EHMT1, SLC7A8, NOTCH4, MVB12B, C10orf95, LOC730101, BTN3A1, TRIP11, TENT5C, ABTB2, KRT17, ZNF132, DCAF15, COL8A2, NUP188, CASZ1, GFPT2, ACTG2, MTARC1, DMP1, C8orf17,
IRF4, HLA-F, SPHK1, RBBP9, PTCRA, PCSK6, PRUNE1, SP140, ALOXE3, KCNE4, HOXA1, IL11, GPLD1, TNKS, SOCS3, TMEM259, STATH, RAPGEFL1, PTGDS, ARSB, HSPA2, MAOA, UTS2, DUSP4, RERE,
GPR137, MX1, ST6GAL1, ASPHD1, NPPA, NRDE2, DDC, OR7E47P, MVD, SLC12A4, CDH6, MAPK11, SLC2A1, GPR176, FBXL2, COLEC10, XIST, SHMT1, STK17A, PLK4, PTGER3, TGFB1, NEU3, SYNDIG1, FBP1

Decreased expression (97):
ACP6, ADGRE3, AFDN-DT, ANKH, ARMCX4, ATG9A, BTF3P12, C22orf46P, CCDC106, CES3, CLEC2D, CLIP2, CPSF7, CSF1R, DOC2A, DSPP, EGR2, EHD3, ENTPD7, ERN2, FAM120C, FAM184A, FCHO1, FGF23, FGL1,
FMOD, FOXD1, GK3, GPR75, GRIP2, GUSBP3, HERC6, HROB, IFT140, IL12RB1, IP6K1, IQSEC1, ITGA2, JUP, KDM8, KLF3, LOC257152, LTC4S, MEP1B, MTA2, MTCP1, MTSS2, NBEAL2, NME8, NNAT,
NOD2, NT5E, OLR1, OR2F1, PAQR6, PARG, PCDHGB5, PCYT2, PGGHG, PGP, PITX2, PKD2L2, PLCB3, PLD3, POLL, PPP1R3C, PRKCZ, PROS1, PRSS53, PYGB, RCAN3, RNF121, RWDD2A, SIK1, SLC12A2,
SLC12A8, SLC38A12, SLC7A9, SMARCD2, STAG3L4, TAS2R10, TBL1Y, TBX19, TIGD6, TMC5, TNRC6B, TRIM36, TSC22D4, UAP1L1, UBQLN4, WNT10B, ZFHX4, ZMYM3, ZNF329, ZNF749, ZNF76, ZNF778
